SATB1 KO MOUSE GSE17490 CREEDSID GENE 2215 UP
Mus musculus (genes given as human orthologs), ChEA3 benchmark signatures

Content: genes that go up after a single transcription factor is knocked out, knocked down or overexpressed (GEO study)

Genes (285):
A2M AARD ABCB6 ACACB ACP6 ACRBP ACSF2 ADAM10 ADAP1 ADIPOR2 AK4 ALPK3 AMPD3 ANP32A APOA2 APPL2 AQP3 ARL14EPL ARPC5 ATF7IP ATP1B1 ATP2B4 ATP6V1E1 ATP8A1 ATP8B2
B4GALT5 BCAS3 BCL2L13 BCL2L14 BMP4 BORCS5 BPNT1 BRWD1 C12orf57 CAMK1D CAVIN2 CCDC77 CD44 CD9 CDCA3 CDKL3 CDKN1B CDO1 CECR2 CFAP144P1 CKB CLSTN3 CNDP2 CNPY1 COPS7A
CORO2B COX5A CPT1A CRABP1 CREBL2 CRTAC1 CTNNAL1 CYP2S1 DCN DDC DDX47 DERA DHRS7 DMTN DNAJC6 DNPH1 DOCK1 DOCK4 DPPA3 DPYSL3 DSG2 DSTYK DUSP16 EFHB ELMO2
ELOVL6 EMG1 EMP1 ENTREP1 EOMES EPAS1 EPHA4 EPS8 ERAS ERBB3 ERC1 ERCC4 ESRRB ETV6 F2R FABP3 FAM117B FAM81A FBXL14 FGF7 FHL1 FKBP4 FMN2 GABARAPL1 GALNT11
GFPT2 GJB3 GLO1 GNPNAT1 GPAT3 GPC3 GPR19 GPRC5A GRHL3 GSTA4 GSTO1 H2AJ HDHD5 HIGD1A HIP1 HIVEP1 HMCES HMGN3 HTRA1 HYKK IDH2 IGF2BP2 IGFBP2 IL17RA IMPA2
ING4 ITFG2 ITGA1 ITGA9 ITPKA KAT2B KDM5A KIF23 KIF3A KIT KLF4 KLF5 KRTDAP LAMA1 LBH LCLAT1 LCP1 LMO7 LPAR1 LPCAT3 LRP6 LRRC34 LY6G6E MAB21L3 MAGOHB
MANEA MAP7 MBOAT2 MCEE MEP1B MICAL3 MINDY3 MIR27B MLF2 MMD MME MOK MOV10 MPP1 MPZL2 MRPL51 MTM1 MTMR12 MTR MYL11 MYO10 NAAA NANOG NCAPD2 NDRG2
NDUFA9 NECAP1 NFATC2IP NFIB NID1 NINJ1 NOP2 NR0B1 NR5A2 NT5DC3 NUP62CL OSBPL10 PARP11 PCCB PCOLCE2 PDGFA PDGFRA PEX13 PEX5 PGAP6 PGM1 PHB2 PHC1 PLA2G7 PLAC8
PLBD1 PLPP1 POF1B POSTN PPP1R9B PPP2R2C PRDM14 PRELID2 PRMT8 PTPN6 PTTG1 PVR PYGB RAB27A RAD51AP1 RAD52 RANBP17 RB1 RBM47 RCN1 RCOR2 REL RHNO1 RIMKLB RMND5B
RNF128 RNU7-1 SAR1B SCMH1 SEC14L1 SEC24A SEPTIN1 SGPP1 SIK1 SKP1 SLC12A7 SLC17A9 SLC25A20 SLC29A1 SLC2A3 SLC40A1 SLC5A3 SLCO5A1 SLIT2 SMAD7 SMIM14 SNAPC1 SOD2 SORL1 SOX21
SPARC STRAP SWT1 SYNJ2 TBX3 TEK TFCP2L1 TFPI THBD THBS2 THY1 TLE5 TMEM50B TPI1 TSPAN9 TTYH2 TULP3 UBE2B UCP2 ULK1 UPP1 UQCR11 UQCRQ USP49 USP5
VDAC1 VEGFA WBP11 WDR45 WNK1 XTBD1 YBX3 ZC3HAV1 ZFP57 ZNF318
